# MT-ATP8

Organism: Homo sapiens
Source: CM4AI KOLF21J CRISPRi Gene Perturbation Atlas, Harmonizome

Up-regulated genes (208):
A3GALT2, ACSM1, AKR1D1, ANGPTL6, ANTXRL, ANXA13, ANXA2R, APH1A, APOC2, ARGFX, ARL5C, ARTN, B4GALNT4, BBS5, BDKRB2, C10orf105, C11orf87, C1orf52, CATSPERD, CCN5, CD274, CD6, CD8B, CDCP2, CDH6,
CEACAM16, CEL, CENPQ, CEP68, CHCT1, CHEK2, CHRNG, CIMIP2B, CLEC18A, CLEC4D, CNBD2, COL20A1, CPSF4L, CRIP3, CTSB, CX3CL1, CYS1, DEFB131A, DEGS2, DNAAF1, DNAH2, DRC7, DTL, ECE2, EDAR,
EDN1, EDN3, EFHB, ERVV-1, FAM209B, FAM89A, FGF10, FGF17, FGF8, FHL5, FLII, FLRT3, FOXR1, FPR1, FSCN2, GAD1, GATAD1, GBX2, GDA, GOLGA8R, GPR68, GPRC5A, GRAP, GSTP1, HBE1,
HBM, HES3, HINT1, HLA-B, HLX, HNF4A, HRH1, HSD17B13, IL12RB1, IMPDH2, IQCF1, JTB, KCND1, KCNH3, KCNJ1, KCNJ4, KCNS1, KLHL10, KLHL33, KLHL6, KRT72, LAIR1, LAPTM5, LIX1, LMX1B,
LOC112694756, LOC124903233, LRRC31, LRRC36, LRRC73, LY86, MDFIC2, MDH1, MEIOSIN, MIA, MLN, MRLN, MYBL2, NECTIN4, NFKB2, NIPAL4, NKPD1, NLRP14, NMNAT3, NOTCH2NLB, NXPH3, OLFM3, ONECUT3, OR10A6, OR10G4,
OR9H1, OSGIN1, OTUD6A, OXER1, P2RX3, PABPC1L2A, PAPOLB, PCDHGA9, PHOX2A, PODN, PPP1R14B, PRDM12, PRDM16, PRDM4, PRELID1, PROM1, PRR20G, PRR5, PSCA, PTGER2, PTGES3, PTPRZ1, RAB13, RAB4A, RASA4,
RBM44, RFC1, RHOXF2B, RMND1, RPL8, RPS14, RSPO1, RTL5, SCG2, SH2D6, SHCBP1L, SKAP1, SLC16A6, SLC17A6, SLC1A7, SLC25A41, SLC28A2, SLC38A3, SLC52A1, SLC6A3, SLFN12L, SLFN14, SLITRK1, SNAPC5, SOX7,
SP140, SPAM1, SPATA22, SPDYE2B, SRSF5, SSC4D, SSC5D, SSTR1, STING1, SYT15, TAS2R46, TAS2R5, TBXT, TDRD9, TEX12, TLDC2, TMDD1, TMEM151A, TNMD, TOMM20L, TRAT1, TRIM77, TSPAN19, TSSK4, TXN,
TYRP1, UBL7, ZAR1, ZBTB17, ZC3H11D, ZGLP1, ZNF366, ZNF583
